# AE-14-NN26_0.01uM

Organism: Homo sapiens
Source: Harmonizome dataset NIBR DRUG-seq U2OS MoA Box Gene Expression Profiles
Set type: drug perturbation
Association: gene-drug perturbation associations by differential expression of gene following drug perturbation
Measurement: gene expression by RNA-seq

Dose=0.01uM, Irinotecan, DNA Topoisomerase I Inhibitors targeting TOP1 (Novartis, 60838)

Increased expression (1):
- RPS21 (ribosomal protein S21)

Decreased expression (1):
- SLX1B (structure-specific endonuclease subunit SLX1B)

Link: https://pubchem.ncbi.nlm.nih.gov/compound/60838
